5-Azacytidine_Hs 766T
Homo sapiens, Harmonizome dataset Tahoe Therapeutics Tahoe 100M Perturbation Atlas

5-Azacytidine perturbation in Hs 766T cell line (Tahoe Therapeutics)

Set type: drug perturbation
Association: gene-drug perturbation associations by differential expression of gene following drug perturbation
Measurement: gene expression by RNA-seq

Increased expression (100):
MYH9, KIAA1217, ABTB2, MBNL2, SMAD3, SCD, ENO1, APLP2, HSP90AB1, MSN, MEF2A, SQLE, TPM3, MYOF, ARL6IP1, HIVEP2, ARRDC3, SMG1, FNDC3B, PTPN1, GOLGA4, HNRNPA2B1, NFATC2, ESYT2, BHLHE40,
SLC5A3, KTN1, SLK, CD44, AKAP13, SEPTIN9, PICALM, PKM, XPO1, ANLN, KDM6A, VCL, ITCH, TGM2, NUP58, COG6, VMP1, ANXA1, SH3PXD2A, ADM, STAT3, CBFA2T2, NRIP1, NAV2, RNF145,
LUZP1, PPP1R15A, MTSS1, SPAG9, KIF16B, RERE, HELZ, UBA6, MBNL1, PLS3, CUL4B, USP9X, SPTBN1, TMSB4X, RAB6A, CTNND1, ZSWIM6, ANO6, UBAP2, CCNL1, POLR2A, PFKFB2, HUWE1, BNIP3L, MATR3,
SLC2A1, RPL3, LIFR, SRRM2, NPM1, GPRC5A, INTS6, AKAP9, BARX2, TMF1, CDC73, HNRNPA1, DIAPH1, CD47, FHIP1A, TRA2A, LMO7, GNAI3, COPA, KDM4C, SFPQ, CD46, YWHAG, ECT2, JAG1

Decreased expression (100):
- CD55 (CD55 molecule (Cromer blood group))
- TIMP3 (TIMP metallopeptidase inhibitor 3)
- IL1RAPL1 (interleukin 1 receptor accessory protein like 1)
- DPYD (dihydropyrimidine dehydrogenase)
- FLNB (filamin B)
- AHNAK (AHNAK nucleoprotein)
- HSPA5 (heat shock protein family A (Hsp70) member 5)
- SULF1 (sulfatase 1)
- PHLDB2 (pleckstrin homology like domain family B member 2)
- NDRG1 (N-myc downstream regulated 1)
- FUT8 (fucosyltransferase 8)
- EMP1 (epithelial membrane protein 1)
- ITGBL1 (integrin subunit beta like 1)
- ITGA6 (integrin subunit alpha 6)
- DDX60L (DExD/H-box 60 like)
- MECOM (MDS1 and EVI1 complex locus)
- ADAMTS6 (ADAM metallopeptidase with thrombospondin type 1 motif 6)
- TMSB10 (thymosin beta 10)
- ZMYND8 (zinc finger MYND-type containing 8)
- SLC35F3 (solute carrier family 35 member F3)
- SAMD9 (sterile alpha motif domain containing 9)
- CAV1 (caveolin 1)
- GAPDH (glyceraldehyde-3-phosphate dehydrogenase)
- NAMPT (nicotinamide phosphoribosyltransferase)
- ITGA2 (integrin subunit alpha 2)
- FOXP1 (forkhead box P1)
- RABGAP1L (RAB GTPase activating protein 1 like)
- ALCAM (activated leukocyte cell adhesion molecule)
- HSD17B2 (hydroxysteroid 17-beta dehydrogenase 2)
- ZEB1 (zinc finger E-box binding homeobox 1)
- NRG1 (neuregulin 1)
- DOCK9 (dedicator of cytokinesis 9)
- EIF4G3 (eukaryotic translation initiation factor 4 gamma 3)
- PRSS23 (serine protease 23)
- ABI3BP (ABI family member 3 binding protein)
- ASAP2 (ArfGAP with SH3 domain, ankyrin repeat and PH domain 2)
- GNAS (GNAS complex locus)
- GRB10 (growth factor receptor bound protein 10)
- PTPN13 (protein tyrosine phosphatase non-receptor type 13)
- BCL2L1 (BCL2 like 1)
- HM13 (histocompatibility minor 13)
- EGFR (epidermal growth factor receptor)
- PALLD (palladin, cytoskeletal associated protein)
- LOC112694756 (uncharaterized LOC112694756)
- S100A10 (S100 calcium binding protein A10)
- DGKH (diacylglycerol kinase eta)
- PARP14 (poly(ADP-ribose) polymerase family member 14)
- DKK1 (dickkopf Wnt signaling pathway inhibitor 1)
- EXOC6B (exocyst complex component 6B)
- CDK6 (cyclin dependent kinase 6)
- DOCK5 (dedicator of cytokinesis 5)
- BLCAP (BLCAP apoptosis inducing factor)
- PLAT (plasminogen activator, tissue type)
- CAPN2 (calpain 2)
- PARP4 (poly(ADP-ribose) polymerase family member 4)
- EPB41L1 (erythrocyte membrane protein band 4.1 like 1)
- DPYSL2 (dihydropyrimidinase like 2)
- NEK7 (NIMA related kinase 7)
- SULF2 (sulfatase 2)
- ANO1 (anoctamin 1)
- NRCAM (neuronal cell adhesion molecule)
- DCBLD2 (discoidin, CUB and LCCL domain containing 2)
- CDH11 (cadherin 11)
- SIPA1L3 (signal induced proliferation associated 1 like 3)
- HSPG2 (heparan sulfate proteoglycan 2)
- DLG1 (discs large MAGUK scaffold protein 1)
- RASAL2 (RAS protein activator like 2)
- UTRN (utrophin)
- IGF2 (insulin like growth factor 2)
- ARHGAP29 (Rho GTPase activating protein 29)
- AGMO (alkylglycerol monooxygenase)
- GARS1 (glycyl-tRNA synthetase 1)
- TXNRD1 (thioredoxin reductase 1)
- CAVIN1 (caveolae associated protein 1)
- ITFG1 (integrin alpha FG-GAP repeat containing 1)
- THSD4 (thrombospondin type 1 domain containing 4)
- SRGAP1 (SLIT-ROBO Rho GTPase activating protein 1)
- OXR1 (oxidation resistance 1)
- FOXO1 (forkhead box O1)
- TTC28 (tetratricopeptide repeat domain 28)
- ETS1 (ETS proto-oncogene 1, transcription factor)
- SLCO1B3 (solute carrier organic anion transporter family member 1B3)
- ASAP1 (ArfGAP with SH3 domain, ankyrin repeat and PH domain 1)
- UBE2V1 (ubiquitin conjugating enzyme E2 V1)
- COL4A5 (collagen type IV alpha 5 chain)
- MTHFD1L (methylenetetrahydrofolate dehydrogenase (NADP+ dependent) 1 like)
- SLC25A37 (solute carrier family 25 member 37)
- PTMA (prothymosin alpha)
- RPS21 (ribosomal protein S21)
- ITGB4 (integrin subunit beta 4)
- SH3BGRL3 (SH3 domain binding glutamate rich protein like 3)
- LAMC2 (laminin subunit gamma 2)
- S100A11 (S100 calcium binding protein A11)
- EXT1 (exostosin glycosyltransferase 1)
- EIF2S2 (eukaryotic translation initiation factor 2 subunit beta)
- HMGA2 (high mobility group AT-hook 2)
- ZC3HAV1 (zinc finger CCCH-type containing, antiviral 1)
- IFI16 (interferon gamma inducible protein 16)
- HSP90B1 (heat shock protein 90 beta family member 1)
- H1-0 (H1.0 linker histone)
